Gene set: CRCGN015_MCF10A.WT.HP_24H:I24
Species: Homo sapiens
Database: Harmonizome dataset Carcinogenome Chemical Perturbation Carcinogenicity Signatures
Description: tryptophan 11.22 um perturbation at 24 h in MCF10A.WT.HP (Carcinogenome)
Set type: small molecule perturbation
Association: gene-small molecule perturbation associations by differential expression of gene following small molecule perturbation
Measurement: gene expression by L1000 assay

Increased expression (10):
- GNAI1 (G protein subunit alpha i1)
- COMP (cartilage oligomeric matrix protein)
- C2CD2 (C2 calcium dependent domain containing 2)
- PLEKHJ1 (pleckstrin homology domain containing J1)
- EVL (Enah/Vasp-like)
- FGFR4 (fibroblast growth factor receptor 4)
- AURKB (aurora kinase B)
- MMP2 (matrix metallopeptidase 2)
- RASSF7 (Ras association domain family member 7)
- HYOU1 (hypoxia up-regulated 1)

Decreased expression (20):
- DERA (deoxyribose-phosphate aldolase)
- CHMP4B (charged multivesicular body protein 4B)
- CCNB1 (cyclin B1)
- LYPLA1 (lysophospholipase 1)
- RNF167 (ring finger protein 167)
- POU3F2 (POU class 3 homeobox 2)
- ITGAE (integrin subunit alpha E)
- GNAS (GNAS complex locus)
- ATP1B2 (ATPase Na+/K+ transporting subunit beta 2)
- ATP5F1E (ATP synthase F1 subunit epsilon)
- MCM3 (minichromosome maintenance complex component 3)
- COPS7A (COP9 signalosome subunit 7A)
- CYP27A1 (cytochrome P450 family 27 subfamily A member 1)
- ARB2A (ARB2 cotranscriptional regulator A)
- SRFBP1 (serum response factor binding protein 1)
- RPL34 (ribosomal protein L34)
- GGH (gamma-glutamyl hydrolase)
- P2RX5 (purinergic receptor P2X 5)
- JTB (jumping translocation breakpoint)
- POU4F1 (POU class 4 homeobox 1)
